Silenced gene: MED22
Species: Homo sapiens
Database: CM4AI KOLF21J CRISPRi Gene Perturbation Atlas, Harmonizome

Up-regulated genes (282):
XRCC3, HEATR9, GPC5, SORCS2, ADIRF, KCNJ8, EPC2, NPM2, CD200R1, SGPP2, NLRP2, JAG2, ITPRIPL2, TSHR, SKOR2, DNM1L, GLIPR1, GDNF, CHCT1, MSH4, ABCC2, ACRV1, BATF2, DIAPH3, IMMP1L,
NMUR2, TMEM225B, MYEF2, DPYD, TIMM17A, AGA, DNAAF6, USP26, PCDH9, TMEM255A, PREPL, ANKRD30B, EXOSC8, BLNK, ACP3, CAMK1G, SWSAP1, TSC22D3, SLC14A2, YARS1, FAM24B, ZNF596, LIME1, C2orf80, TMEM117,
MAGEH1, TIGD2, PYCR3, OXTR, P2RY2, INCA1, SGCZ, CSPG5, SH3D19, SMIM38, LRCOL1, LYZL6, LIN54, CFAP52, RAG2, PCDHGB2, NRIP2, AKAP14, CENPB, ADRA1B, LIN52, ACSL1, DENND5B, PRKACA, HLX,
LINGO3, SPATA17, TMEM53, GABRA1, RIPOR1, REP15, ARFRP1, TBX3, H3-5, MGAT4A, EFCAB5, ZNF343, CSMD3, AKNAD1, FGFR3, CELF3, SLC16A11, ZNF285, PRR18, FAM110B, GARIN1A, GNGT2, LHX1, VSTM1, IZUMO1,
DNAJB2, CDC42EP5, WLS, EIF3CL, TACSTD2, PAX7, DDB2, LRRC8C, EEF1AKMT1, SAMSN1, FOXN4, BARX1, TNNI3K, PALM2AKAP2, CALD1, PHYHIPL, C2orf72, AANAT, SCGB3A1, CATSPERZ, SPAG4, FAM209B, SLX1A, ICAM5, FAIM2,
GRM1, SENP1, PDE1A, CENPA, CCDC88B, CFAP54, PCDHGB3, LAMB4, TAFA3, TEAD3, COL12A1, GYPE, REC114, KLK13, GLUD2, PCDHB11, FAM181B, H2BC21, FBXW4, POLR2F, TESK1, CFAP157, FAM240C, SLC22A9, C1orf202,
PLEKHG2, TMED6, ELFN1, TENM4, CCDC92, OOSP1, CERCAM, TBP, SCRN1, KLHL41, DUSP28, PSTPIP1, AGT, MUC19, ZGPAT, EGF, PIK3R6, DCDC2, FGF7, DYTN, CNTNAP3C, GNLY, CD79B, ARAP2, HPX,
KCNT1, BCLAF1, HLA-DPA1, ACADL, CLCF1, OR4D2, UPP2, EFCC1, ZNF688, TLR2, H2BC17, SHC2, KCTD21, SH2D7, RIF1, CFAP44, SYT15B, LRRC37B, PAGE4, ABCG5, BRMS1L, POLR2A, ADAM32, GJB1, C2orf81,
MOBP, PTGR3, NKIRAS2, DRP2, NAT16, DENND2D, NPIPA2, PDE1B, ACSM1, VTI1A, SAA4, IGFBP7, PHF2, ADGRA2, NHLH1, TTPA, SLC9A6, PPFIBP1, ATP10B, SFXN3, ZNF750, EPHB3, OR52N2, BMPER, GATAD2A,
GP1BB, SLC38A6, FLNC, CADM2, ADCY6, SUSD5, SLC24A5, CLEC2B, STAT5B, NPR2, LCP1, TSSK6, OCRL, PLEKHD1, CR1, BBS5, WDR45B, TLE4, KCNE4, NXPE4, FAM81B, ADAMTS18, PTGDS, SLC47A2, EARS2,
TOPAZ1, CISH, ARHGEF33, PTCD1, FOXP2, GJC3, MAEL, S1PR5, ETV6, BRD1, CRACDL, MMP28, CAMK2A, PLET1, RNF32, FLACC1, NOXRED1, OR2A14, GGN, FAM25C, TMEM270, XAF1, AGTRAP, XIRP2, EFNB1,
CPNE5, KCTD20, ZNF222, ZNF540, SLC28A1, DENND10, MITF
